Organism: Homo sapiens
Source: Enrichr library Old CMAP
Set type: genes differentially expressed after treatment with a drug or compound
Resource: http://www.broadinstitute.org/cmap/

Up-regulated or higher (100):
- FSCN1 (fascin actin-bundling protein 1)
- CHORDC1 (cysteine and histidine rich domain containing 1)
- BCLAF1 (BCL2 associated transcription factor 1)
- KIF23 (kinesin family member 23)
- SKIC3 (SKI3 subunit of superkiller complex)
- APOOL (apolipoprotein O like)
- ACSL4 (acyl-CoA synthetase long chain family member 4)
- ECT2 (epithelial cell transforming 2)
- SECISBP2L (SECIS binding protein 2 like)
- KLHL7 (kelch like family member 7)
- RSF1 (remodeling and spacing factor 1)
- FAM3C (FAM3 metabolism regulating signaling molecule C)
- TMF1 (TATA element modulatory factor 1)
- MSH3 (mutS homolog 3)
- RAP2C (RAP2C, member of RAS oncogene family)
- RGS1 (regulator of G protein signaling 1)
- ZMYM2 (zinc finger MYM-type containing 2)
- MEX3C (mex-3 RNA binding family member C)
- NFX1 (nuclear transcription factor, X-box binding 1)
- RAD21 (RAD21 cohesin complex component)
- DCAF8 (DDB1 and CUL4 associated factor 8)
- IBTK (inhibitor of Bruton tyrosine kinase)
- TANK (TRAF family member associated NFKB activator)
- CSTF1 (cleavage stimulation factor subunit 1)
- C5AR1 (complement C5a receptor 1)
- CDC37 (cell division cycle 37, HSP90 cochaperone)
- SOCS5 (suppressor of cytokine signaling 5)
- IL1R2 (interleukin 1 receptor type 2)
- PLK4 (polo like kinase 4)
- RCN2 (reticulocalbin 2)
- ILF3 (interleukin enhancer binding factor 3)
- CDKN2C (cyclin dependent kinase inhibitor 2C)
- POLD4 (DNA polymerase delta 4, accessory subunit)
- DPYD (dihydropyrimidine dehydrogenase)
- BBX (BBX high mobility group box domain containing)
- DXO (decapping exoribonuclease)
- SCAMP1 (secretory carrier membrane protein 1)
- TMED7 (transmembrane p24 trafficking protein 7)
- KCTD5 (potassium channel tetramerization domain containing 5)
- ADK (adenosine kinase)
- ISOC1 (isochorismatase domain containing 1)
- CIITA (class II major histocompatibility complex transactivator)
- FLI1 (Fli-1 proto-oncogene, ETS transcription factor)
- NFATC1 (nuclear factor of activated T cells 1)
- MED13L (mediator complex subunit 13L)
- PLAGL1 (PLAG1 like zinc finger 1)
- ABCC4 (ATP binding cassette subfamily C member 4 (PEL blood group))
- DERL2 (derlin 2)
- EIF4E (eukaryotic translation initiation factor 4E)
- RAB11A (RAB11A, member RAS oncogene family)
- ST14 (ST14 transmembrane serine protease matriptase)
- PNRC1 (proline rich nuclear receptor coactivator 1)
- WHR1 (winged helix repair factor 1)
- EGR3 (early growth response 3)
- NFE2L2 (NFE2 like bZIP transcription factor 2)
- FUBP3 (far upstream element binding protein 3)
- DDX31 (DEAD-box helicase 31)
- SEC23B (SEC23 homolog B, COPII component)
- RP2 (RP2 activator of ARL3 GTPase)
- NDFIP1 (Nedd4 family interacting protein 1)
- MED7 (mediator complex subunit 7)
- EID1 (EP300 interacting inhibitor of differentiation 1)
- CD300A (CD300a molecule)
- PPP1CB (protein phosphatase 1 catalytic subunit beta)
- ALG13 (ALG13 UDP-N-acetylglucosaminyltransferase subunit)
- HUS1 (HUS1 checkpoint clamp component)
- UNC93B1 (unc-93B1 regulator of TLR signaling)
- ZNF83 (zinc finger protein 83)
- TTF2 (transcription termination factor 2)
- SEC24D (SEC24 homolog D, COPII component)
- VPS26C (VPS26 endosomal protein sorting factor C)
- AZI2 (5-azacytidine induced 2)
- APPL1 (adaptor protein, phosphotyrosine interacting with PH domain and leucine zipper 1)
- RBBP6 (RB binding protein 6, ubiquitin ligase)
- TRADD (TNFRSF1A associated via death domain)
- PLAC1 (placenta associated 1)
- CLCC1 (chloride channel CLIC like 1)
- CREB3 (cAMP responsive element binding protein 3)
- RPS2 (ribosomal protein S2)
- NPRL3 (NPR3 like, GATOR1 complex subunit)
- E2F1 (E2F transcription factor 1)
- ANKRD12 (ankyrin repeat domain 12)
- SUGP1 (SURP and G-patch domain containing 1)
- SEC22B (SEC22 homolog B, vesicle trafficking protein)
- NACA4P (NACA family member 4, pseudogene)
- GPSM2 (G protein signaling modulator 2)
- ZEB2 (zinc finger E-box binding homeobox 2)
- LTN1 (listerin E3 ubiquitin protein ligase 1)
- CNOT8 (CCR4-NOT transcription complex subunit 8)
- L2HGDH (L-2-hydroxyglutarate dehydrogenase)
- SPART (spartin)
- NAA50 (N-alpha-acetyltransferase 50, NatE catalytic subunit)
- IDS (iduronate 2-sulfatase)
- ITM2B (integral membrane protein 2B)
- MORC3 (MORC family CW-type zinc finger 3)
- ATP2B1 (ATPase plasma membrane Ca2+ transporting 1)
- ZNF783 (zinc finger protein 783)
- EVI5 (ecotropic viral integration site 5)
- UGGT2 (UDP-glucose glycoprotein glucosyltransferase 2)
- UBE2E3 (ubiquitin conjugating enzyme E2 E3)

Down-regulated or lower (100):
ABHD4, ACOT8, ACVR2A, ADTRP, APEX2, APOC2, APOD, BAHD1, BBOF1, C6orf47, C8ORF60, CD151, CDCA3, CER1, CHRNA2, CHST5, CLDN11, CLN3, CLPB, CNTNAP1, COX6A2, CPA2, CRYL1, DBF4B, DECR2,
DOK2, DOK3, DUSP5, EDAR, FAM53B, GAB2, GALR3, GBF1, GDI1, H1-2, HDAC5, HLA-DRB1, HPS6, IFIT2, IL2RB, INF2, INO80D, IP6K1, KATNIP, KCTD20, KLK1, KYAT1, LINC00339, LMTK1, LOC100292959,
MAGEF1, MED9, METRN, MPDU1, MPV17, MRM1, NCKAP1L, NEK11, NHEJ1, NOTCH1, PADI1, PARM1, PCDHGB5, PDLIM2, PDPR, PIGR, PPIEL, PRR14L, PSKH1, RBBP5, RIC8A, RPAP1, RPS4Y1, SCN10A, SDF2L1,
SGTA, SLC12A9, SMYD3, STAC, STYXL1, SUZ12P1, TAC3, TCTN2, TIAM2, TIMM10, TMPRSS6, TOMM22, TRIM22, TRIM66, TRMT2B, TSR2, TTLL12, TYW1, USB1, XKR8, ZC3H3, ZIM2, ZNF576, ZNHIT2, ZSCAN26

Gene list: chlorphenamine-1371
